# SIPA1

Organism: Homo sapiens
Source: Harmonizome dataset CM4AI KOLF21J CRISPRi Gene Perturbation Atlas
Set type: gene perturbation
Association: gene-gene perturbation associations by differential expression of gene A following perturbation of gene B
Measurement: gene expression by RNA-seq

signal-induced proliferation-associated 1. The product of this gene is a mitogen induced GTPase activating protein (GAP). It exhibits a specific GAP activity for Ras-related regulatory proteins Rap1 and Rap2, but not for Ran or other small GTPases. This protein may also hamper mitogen-induced cell cycle progression when abnormally or prematurely expressed. It is localized to the perinuclear region. Two alternatively spliced variants encoding the same isoform have been characterized to date. [provided by RefSeq, Jul 2008] (NCBI Entrez Gene Database, 6494)

Increased expression (240):
TBC1D28, FBLN7, SH2D7, PDCD1LG2, HES4, RASGRP3, SDSL, AKAP14, C6orf118, C16orf78, KLRF1, XPNPEP2, TCEA3, CARD6, TMEM184A, TECTA, TTLL13, MYO1A, H4C11, EPO, COPZ2, LMX1B, FADS6, TMPRSS11A, TPBGL,
SRL, PIGZ, NTRK1, ARL5C, HDC, OR2A1, CYP26C1, FAM153A, B3GNT6, HNF4A, TMEM89, B3GNT8, TPRN, LGI1, RNF17, LILRB5, OR2J2, LRRC56, SKOR2, FAM221B, MS4A18, RIMBP2, ARHGEF15, NDST4, SCGB3A1,
TMEM176A, KLRK1, ADGRE3, RGPD4, TOM1L1, PARP3, NANOS3, DIRAS3, LRTM3, OTOR, C20orf202, RSPH4A, APOBEC3A, ANO3, OR1C1, FOXC1, TTR, XKR3, GPR37L1, DNAAF1, VN1R1, WASL-DT, CSP2, RHEX, SEPTIN12,
TMEM225B, MINAR2, ALPG, H1-6, NECTIN4, AANAT, KL, RNF183, GZMM, CXCL16, PTGDR2, LGALS7B, C4orf17, PCDHB11, GBP2, MTNR1B, OAS3, LRFN3, PGC, SLC9A4, DLK1, MOV10L1, LRRC71, TAS1R1, TACR2,
CACNG2, INSRR, CFAP45, PRRT4, LYLDT1, ACTL8, TAS2R19, CACNA2D4, SHOX2, MR1, DNAH12, ETNPPL, GLOD5, NOX1, CD53, HTR1E, ARHGAP20, ITGBL1, PHOSPHO1, LAMP3, WFDC10A, LRRC74A, GLT6D1, PXT1, FUT6,
SUN3, NTSR2, RSPH10B, ISL1, CTSF, SOSTDC1, CISH, SLC38A3, BCL2L15, ORM2, TYR, MB, TP63, KLHDC8A, CDH17, EPGN, SAMD9, PTPN22, CRYBA1, ITGAX, ZC3H12D, TPPP3, CLEC9A, OR52N4, SLC38A11,
KRTAP4-1, CDCP2, ICAM4, SLC35E1, PRCP, DBH, EPHB3, SPAG8, APOA5, CD3E, IRX1, CCDC166, TRAF3IP3, CCNO, HIGD1C, XCR1, MYO16, CDK13, ARMC1, H2BC10, C7orf25, CNR1, ZSCAN31, PCSK1, SCAMP2,
MAP7D3, BECN1, ZNHIT1, ZNF384, TRAF3, IMPA2, AKT2, NDUFB7, ADAM8, WBP4, PRRT2, MAGIX, LEKR1, ANAPC7, SETDB1, RUNX1, C1orf167, DNMT1, R3HCC1, BHLHE41, SMIM30, SYT10, ZNHIT6, MPC2, CISD1,
TOR2A, COQ9, PIANP, TPX2, FKBP10, FAM184B, ADAM19, CYC1, SAR1B, TACO1, MGLL, FBXW4, PCBP2, PXDC1, NKD2, PWP1, ZNF524, MEI1, CLDN23, RAI2, SRRM5, MRTO4, REXO4, SLC46A1, UBR7,
UNC50, DCTN6, SSH3, NPEPPS, NCOR2, TLCD3B, MPPED2, PLCXD3, PGCKA1, UXT, SNRPB2, SALL2, EIF4A3, RETREG1, GALNS

Decreased expression (110):
- ACP3 (acid phosphatase 3)
- GRIN2C (glutamate ionotropic receptor NMDA type subunit 2C)
- NINJ2 (ninjurin 2)
- TNS2 (tensin 2)
- IL11RA (interleukin 11 receptor subunit alpha)
- KLK14 (kallikrein related peptidase 14)
- CD96 (CD96 molecule)
- ART3 (ADP-ribosyltransferase 3 (inactive))
- TRPV3 (transient receptor potential cation channel subfamily V member 3)
- CR2 (complement C3d receptor 2)
- TTLL9 (tubulin tyrosine ligase like 9)
- GMNC (geminin coiled-coil domain containing)
- IDO2 (indoleamine 2,3-dioxygenase 2)
- RNF32 (ring finger protein 32)
- ST8SIA4 (ST8 alpha-N-acetyl-neuraminide alpha-2,8-sialyltransferase 4)
- C16orf54 (chromosome 16 open reading frame 54)
- NLRP1 (NLR family pyrin domain containing 1)
- SOX30 (SRY-box transcription factor 30)
- SMIM45 (small integral membrane protein 45)
- MUSTN1 (musculoskeletal, embryonic nuclear protein 1)
- LBHD1 (LBH domain containing 1)
- MAP3K6 (mitogen-activated protein kinase kinase kinase 6)
- PGF (placental growth factor)
- OVOL1 (ovo like transcriptional repressor 1)
- ZFP3 (ZFP3 zinc finger protein)
- FGF23 (fibroblast growth factor 23)
- THAP8 (THAP domain containing 8)
- SLC18B1 (solute carrier family 18 member B1)
- RAB19 (RAB19, member RAS oncogene family)
- SERPINE3 (serpin family E member 3)
- PON3 (paraoxonase 3)
- SLC4A1AP (solute carrier family 4 member 1 adaptor protein)
- CD248 (CD248 molecule)
- PCDHGA1 (protocadherin gamma subfamily A, 1)
- KCNK7 (potassium two pore domain channel subfamily K member 7)
- CSDC2 (cold shock domain containing C2)
- MOK (MOK protein kinase)
- PLGLB1 (plasminogen like B1)
- BTG4 (BTG anti-proliferation factor 4)
- TSLP (thymic stromal lymphopoietin)
- PLA2G2A (phospholipase A2 group IIA)
- SLC6A12 (solute carrier family 6 member 12)
- CALHM2 (calcium homeostasis modulator family member 2)
- SHBG (sex hormone binding globulin)
- CCDC177 (coiled-coil domain containing 177)
- ITGAL (integrin subunit alpha L)
- TGM2 (transglutaminase 2)
- JUND (JunD proto-oncogene, AP-1 transcription factor subunit)
- PRMT5 (protein arginine methyltransferase 5)
- RAB24 (RAB24, member RAS oncogene family)
- HEATR5B (HEAT repeat containing 5B)
- AP4B1 (adaptor related protein complex 4 subunit beta 1)
- EHBP1L1 (EH domain binding protein 1 like 1)
- CNOT1 (CCR4-NOT transcription complex subunit 1)
- TRDN (triadin)
- EPSTI1 (epithelial stromal interaction 1)
- OVGP1 (oviductal glycoprotein 1)
- ZNF770 (zinc finger protein 770)
- STARD5 (StAR related lipid transfer domain containing 5)
- TMEM120A (transmembrane protein 120A)
- GAS2 (growth arrest specific 2)
- GLUD1 (glutamate dehydrogenase 1)
- TXLNG (taxilin gamma)
- RNF20 (ring finger protein 20)
- NR1H2 (nuclear receptor subfamily 1 group H member 2)
- EIF4G1 (eukaryotic translation initiation factor 4 gamma 1)
- ANKRD35 (ankyrin repeat domain 35)
- CHAF1A (chromatin assembly factor 1 subunit A)
- CLIP2 (CAP-Gly domain containing linker protein 2)
- RAPH1 (Ras association (RalGDS/AF-6) and pleckstrin homology domains 1)
- RNF43 (ring finger protein 43)
- UAP1L1 (UDP-N-acetylglucosamine pyrophosphorylase 1 like 1)
- SUSD3 (sushi domain containing 3)
- CCDC92 (coiled-coil domain containing 92)
- BNIPL (BCL2 interacting protein like)
- USP1 (ubiquitin specific peptidase 1)
- CLSTN2 (calsyntenin 2)
- RBBP6 (RB binding protein 6, ubiquitin ligase)
- PIP5K1B (phosphatidylinositol-4-phosphate 5-kinase type 1 beta)
- SRD5A3 (steroid 5 alpha-reductase 3)
- SPDYE10 (speedy/RINGO cell cycle regulator family member E10)
- SCAP (SREBF chaperone)
- HLA-DPB1 (major histocompatibility complex, class II, DP beta 1)
- TANGO6 (transport and golgi organization 6 homolog)
- MTCH1 (mitochondrial carrier 1)
- PRPF18 (pre-mRNA processing factor 18)
- SNX12 (sorting nexin 12)
- ARHGEF16 (Rho guanine nucleotide exchange factor 16)
- CYP2R1 (cytochrome P450 family 2 subfamily R member 1)
- PAK5 (p21 (RAC1) activated kinase 5)
- SEC23B (SEC23 homolog B, COPII component)
- LANCL1 (LanC like glutathione S-transferase 1)
- SMOC1 (SPARC related modular calcium binding 1)
- PRPH2 (peripherin 2)
- ATP10B (ATPase phospholipid transporting 10B (putative))
- SCML1 (Scm polycomb group protein like 1)
- IL23A (interleukin 23 subunit alpha)
- APOLD1 (apolipoprotein L domain containing 1)
- SLC2A8 (solute carrier family 2 member 8)
- EIF2B2 (eukaryotic translation initiation factor 2B subunit beta)
- ENTREP1 (endosomal transmembrane epsin interactor 1)
- CDS2 (CDP-diacylglycerol synthase 2)
- TRIM13 (tripartite motif containing 13)
- FAM163B (family with sequence similarity 163 member B)
- AKAP12 (A-kinase anchoring protein 12)
- SUPT3H (SPT3 homolog, SAGA and STAGA complex component)
- SPATC1L (spermatogenesis and centriole associated 1 like)
- RPS6KA3 (ribosomal protein S6 kinase A3)
- BEST2 (bestrophin 2)
- DHDH (dihydrodiol dehydrogenase)
